# CRCGN017_MCF10A.WT.HP_24H:L22

Organism: Homo sapiens
Source: Harmonizome dataset Carcinogenome Chemical Perturbation Carcinogenicity Signatures
Set type: small molecule perturbation
Association: gene-small molecule perturbation associations by differential expression of gene following small molecule perturbation
Measurement: gene expression by L1000 assay

sulforaphane 97.85 um perturbation at 24 h in MCF10A.WT.HP (Carcinogenome)

Increased expression (1000):
ABHD4 KCTD5 CEMIP2 HMOX1 KLHL21 TXNRD1 BAG3 CHIC2 TERF2IP NOSIP AP1G1 FRS2 P4HA2 TBPL1 FAM53C OXSR1 FASTKD5 IST1 DUSP14 RNF103 KEAP1 SNIP1 RLF NUDT9 WIF1
CANT1 MAP1LC3B NUCB2 KDM5A TUFT1 EIF5 AOC2 PPP1R15A PTGS2 MCOLN1 ARHGEF2 WDR26 CDPF1 ARCN1 PTPN1 KCMF1 YTHDC1 GCC1 DNTTIP2 MAD2L1BP PMAIP1 TXNL4B DNAJB4 PLA2G15 GRB2
PPM1D COQ10B TUT7 BRD2 UBE2A SQSTM1 TPD52L2 SUCO AFF4 TXLNA RBBP6 RBM22 CCNT1 CDKN2AIP JMJD6 MICB DNAJB2 GFPT1 MED17 GOLT1B LRP10 ATG101 PLEKHO2 EMC3 RBBP5
CADM1 MON1B TMUB2 PPP6C RSRC2 LMAN2L TMEM127 TP53BP2 ARF4 CTSL MTCH1 LONRF3 SERTAD3 GPR137B CLTC ZBTB43 IP6K1 SERTAD2 NUP58 ZNF212 MXD1 SEC24A GTF2B UBE4A SLC1A4
ATF3 GABPB1 NPC1 ALKBH1 ZNF143 PHKG2 COL11A1 SLC31A1 FCER1G ZFPM1 ZNF394 OSGIN1 TBCC XIAP KDM2A SLC25A44 DNAJB9 ATG4A C6orf89 SERINC1 CCDC93 ARMCX3 SLC12A6 DNAJB1 RAB8B
PSMD2 NRBF2 RIOK3 SRP14 GARRE1 ATP6V0D1 SMIM10L1 TSG101 RND1 PAF1 SNRNP27 OSER1 PEX13 DDX10 STK10 PLEKHB2 KLHL26 CIRSR SLC3A2 NR2C2 ASH1L MAFG CYTH2 IP6K2 HCFC2
ATP6V1D ITCH RYBP FOXJ2 FOXJ3 HSPA6 IER2 FBXO28 GPATCH3 LEMD3 FZD7 SMURF2 PRKRIP1 SERPINB8 RIPK1 DNAJC3 CCNL1 LUZP1 YIPF3 HBEGF GADD45B FAM13B ATF7IP TSC1 MBD1
CYP1A1 SAR1A ARK2N SLC36A1 ZCCHC2 SMG8 MACO1 PPP4R3A WDR37 TFE3 HEXIM1 PPFIA1 PPP3R1 AKIRIN1 GABARAPL1 UBA52 STX5 BANP CRK CGRRF1 ELL SH3BP5 CCDC186 RCOR1 YAP1
CNNM4 ZNF227 COL4A1 NDEL1 ID2 SNX6 NEDD4L PLEKHM2 RNASE7 ZNF222 LIN37 VGLL4 SLC38A12 CDK19 RTF2 CCDC88A SYNJ1 SLC7A11 TMEM59 UGDH ARID4B ZFP36 HINFP KBTBD2 MAP3K2
TRIP12 PPP2CA FEM1C LOC128125814 LGALS8 CTDSP2 MAP2K3 CEBPA PTS ZNF10 QRICH1 ZNF267 SACM1L LOC127933115 SDC3 ZNF165 GMEB2 LOC124906748 PRKAA1 GPATCH1 ZNF263 CLN8 PNPLA2 ATP1B1 MYO5A
BRF2 NEO1 GCLM KDM6B SMPD1 ATG13 ELF4 COL5A3 DUSP8 ATP6V0C CALU CSRNP2 RASAL2 EP300 HPS5 CTLA4 SAP30BP ZBTB39 RNF19B OSTM1 IRF2BP1 ASB7 TOR1AIP2 VPS11 TRIM62
RGPD1 RAB17 ZMYM5 PPCDC UBXN7 COPB1 HOXA1 GPR107 DYNC1LI2 OSBP PI4K2A UEVLD DAD1 ANKRD44 TAB2 WIPI1 ARPC2 PGPEP1 SIRT1 SIK3 FBXO46 IFRD1 GMEB1 ULK1 DHX29
CREBBP FAF2 MBNL3 TOX4 RMC1 RBM4 SMURF1 MMP9 RCE1 PIK3R3 SOWAHC IKZF5 TNF ZNF473 SH2D2A ZFAND3 SRP19 SNX11 ZNF45 MAST3 SKIL RRAGC SEC14L1 TCHH DOK2
TES SLC9A1 ATP6V1E1 GPRC5C GPATCH2L NKIRAS2 ZNF668 CGGBP1 FOXO4 ZBTB40 TMEM41B RNF11 UBTD1 SDF2 PDXDC1 EGR1 ZNF24 PHEX TXNL1 KATNA1 CHPF ZFHX3 ADIPOR2 ARHGAP17 PSPC1
USP8 WAPL RPS6KB1 SBNO1 IGF2R TRAFD1 ARPP19 ATOSB HSPA1L ZNF764 HOXC11 ARIH1 STAU1 ZKSCAN5 ISG20L2 TICAM1 ALOX12B USPL1 TLE3 AP3S2 TDP2 STX3 SEC61B TBC1D19 H2AX
CYP4F11 RNF25 TM9SF3 PHTF1 NSUN3 DLGAP4 FRYL HSPH1 SAP130 RBM48 ACTN4 KIAA0040 STAM CYTH1 ARID3B UBN1 PCDH8 KDM7A EIF2AK3 HBP1 CDKN2C ZNF432 HSPA1B PPP1R10 LASP1
SCYL2 VSIG2 MYNN GNL2 FTL VCPIP1 STAMBP NLK TOR1B YPEL5 CBLL1 ILRUN SPTAN1 YRDC MOSPD1 PSME4 MEX3C SERPINH1 CBX4 CHD1 BCAS2 ATP6V0B SUPT6H ARL8B STAM2
CHMP1B BLTP3B FCGRT MALT1 OGA CAP1 ELL2 RMND5A SETD2 ZNF410 CCDC88C IGHMBP2 NHLH1 NPTN SOD1 TNFRSF11A TRIP11 ERO1B KLHL24 WAC ZNF34 PDCL TOPORS POLR3F EPHX1
RCOR3 PEA15 KPNA6 DCUN1D1 HAUS3 STK17B TRAF6 BICRA NAA60 KIF3B SLC4A1AP YY1AP1 SLC2A14 CASP3 BCL10 PPP2R5E MAFF LSR GDI1 UBFD1 LAX1 SLC2A3 AREL1 PHLPP1 ANKRD12
SAP18 ZMYM2 TBC1D15 MED13 PPM1B PIK3C3 YIPF1 PSMC1 SLC22A11 ALOXE3 KCTD9 ZC3H12A PLOD3 ADIPOR1 TM9SF2 SAYSD1 BNIP2 ABI1 TRAPPC10 TBC1D13 HECA CABYR RC3H2 BRD1 IL11
HIVEP1 MAFB PAGE1 CASKIN2 DERL1 HSPA5 MORF4L2 MKLN1 NCBP3 CTR9 HPSE RALA PHF20L1 FHL2 DLX2 ETV6 PSEN1 HSPA13 KYNU CALCOCO1 ANKRD40 ZNRF2 H2BC12 WBP1L SNW1
ELF2 TMSB15B MYL6 BRWD1 SENP5 ATG9A IRGQ ARID3A DKKL1 DDA1 ERV3-1-ZNF117 SPATA2 DCP2 UBE2D3 YY1 FURIN SIK2 STARD7 VWA5A MSX2 HDAC5 ZNF184 SPAG9 KLF10 ADNP2
B4GALT3 KCNA2 TENT5C KHDC4 SCAND1 RNF114 NUAK1 EGR4 ATP2C1 SSH1 NECTIN2 ZNF197 ANXA5 FAM32A R3HCC1L FBXO42 MOGAT1 CITED2 TSC22D2 FEM1B PUS3 JMJD1C PUM1 KLHL36 TAOK2
PPIG EXO5 ZNF14 SPI1 ZNF281 PTPN21 CDK5RAP2 RAB9A SETD1B IKZF3 ING1 YPEL1 NAT8 TAF11 ZNF124 UBR7 BSDC1 UBAP1 PRKAB2 PYHIN1 RHOC LNPEP GABPA ZNF8 STX1A
ZNF79 ZNF711 PGCKA1 GNA13 MMP13 FBXL18 UPF2 NSD3 MAPK8 WIPI2 SATB1 RIOK2 ARID4A RAB5A PPME1 ALAS1 ARMCX6 PPP1R12A MEF2D IL6R SFMBT1 MYH9 VCPKMT NAIP POMP
WDTC1 ZC3H11B HSD17B3 RNF113A AIM2 PRPF18 BRD4 STIL IPPK MAP2K1 TNFRSF10D RBM7 CORT GATA3 SEMA3G ST3GAL1 IFNG ZNF780A PTPN22 DAB2 CES1 HHAT KRT34 LSG1 MMADHC
JUND RDH5 NPTXR ADM ITGAV THUMPD1 SRF BGLAP ARC AMBN MAP3K14 GNS MRPL49 HSPB8 RBM15 TMEM184C PTHLH EIF5A2 CDKN1B HOXB13 NABP1 ANKMY2 NKAPD1 BTG1 RBM4B
YTHDF1 MTF2 JOSD1 ULBP2 FAM168B MARF1 GPATCH8 TESK1 CDCA8 ACTR3 GALC FOSL1 BRAF PSTPIP1 SCAMP2 ATXN2L ZXDA CLK3 WIPF2 SUPT5H AKAP13 HIPK1 CDC25A TCP11L1 H2AC19
BTN2A1 SECISBP2L GSK3B IL24 KLHL18 GATAD2A SLC30A1 MEA1 BCAS4 DHX8 MTMR3 MFAP1 RAP1B RAB13 DERL2 PARD6B BCOR DEGS1 COLEC12 RSF1 PFKFB4 COL4A2 SLC6A6 PPP1R2C CRNKL1
NDRG1 FASLG RB1CC1 MAP3K8 TRAPPC6A ARFGEF2 KDM6A NFAT5 NPPB PELI1 KCTD13 SMAD7 MAPRE1 WNT6 PHIP RBMX2 ARFGAP1 RNMT DDX6 CELF1 OLFML2B CDS2 TJAP1 ABCB1 FBXW11
KPNA4 SLC22A1 TNFRSF12A RETREG2 SCAF8 CSNK2A2 FN1 G3BP2 SLC35F5 CYTH3 MIER2 CEMIP PHF21A PLEK PHF1 IBSP TIGAR SMIM7 ABHD8 SGCB P4HA1 TFIP11 TLR6 TSR2 PRDM2
CLCN3 TRIM13 ARHGAP12 ABL2 DDX27 RUNX1 CREB3L4 MYO9B UBE2H RAPGEF2 SLAMF7 EIF4A2 DR1 RAB1A KIF14 DCUN1D2 FOXO3 ABHD5 STRN ZNF266 CHKA SIAH1 KIF5B ZBTB11 SFPQ
WBP11 LRRC41 SLC22A2 LAG3 SNAI1 ATG2A BEST2 ARL6IP1 H2BC3 CREB1 SDC4 CHERP TTC1 ABCD1 SPANXB1 FBXO7 SERINC3 MOCS3 ROCK1 FKBP8 SLC38A7 STAG2 EIF4EBP2 IL10RA IL2RB
UBR2 KRT12 BAMBI PCYT1A KRT33B MYL9 TMEM94 FRY HECTD3 AKAP17A TLR1 NFE2L2 OLR1 KLHL11 UBE2Q1 TNFAIP1 ATP10D SKAP1 TLK2 EIF1 CEBPG PPP1R16B PPT2 CTF1 ABI2
FFAR2 UBE3B SMG9 CRLF2 TBC1D10B IER3 FGF16 NEMP1 TGFBI SEC62 SMAD3 SLC9A7 BCL11B NECAP1 ARHGEF26 CDC50A TRIM36 SIRPA GPR18 ZRSR2 DYRK1A ODR4 ATP6V1B2 SFT2D2 RAB1B
INPP5B RNF10 ZNF426 PRRC2C ZNF175 MAP4K4 ERCC6 ASPHD1 IFT20 ATG16L1 CD80 MLLT11 H2AC7 TUG1 SPSB1 ATG14 TCP11 POLR2A CLEC2D HAPSTR1 ELAPOR1 SERPINI1 WWP1 CUL5 MECP2
CDKN2D DHDDS STEEP1 GATA2 WNT10B KRT36 AEN SLC28A3 RSPH10B2 NAPG ZFX LIN7A GID4 ATP6V1C1 FOS OAZ2 TNFSF9 SLC38A1 CRX CD4 BPNT2 BRIP1 OPN3 MYLIP PIK3C2A
AGO3 TOB1 HERC3 MYT1 MGRN1 ETF1 SEL1L DHX38 HHIPL2 LOC107985101 ZNF384 IKBKG ARFIP2 ZNF189 RTN4 EGFL6 DOLPP1 INHBA VEGFD IL17RA ARF6 RPGRIP1 ELF5 FST HOXC13
PSMD10 IL36G NALF2 SETX DCTN5 RAD21 MYL12B CHRNA10 LALBA FAU PAX7 FUT1 USP47 DOCK5 SOX21 NFYA SAP30L CEP76 GCLC SP4 H2AZ2 CREM TMEM39A STBD1 PPP2R5B
LHFPL2 DIABLO CRYBB1 EGF GABARAPL2 MAPKAPK2 THBS1 MEPE TMBIM6 ATXN7L1 NTAN1 KMT5A FAAP24 HERPUD1 DCAF11 AMH SMG7 ATG2B GPC1 RAB7A STRN4 POLD4 MAN2A1 ZNF292 IQSEC2

Decreased expression (1000):
DDIT4, C1QBP, PSMG1, MYC, TIMM9, TMEM109, RUVBL1, CDK4, LDHB, TKT, STUB1, TSEN2, RPIA, UQCR10, POLE2, MRPL12, ELOVL6, PGM1, ADH5, OXA1L, MRPL19, CISD1, INPP4B, FXN, IARS2,
PUS7, C2CD5, AMDHD2, TRAP1, AARS1, PUS1, MTERF3, NIPSNAP2, PMS1, MRPL15, NOLC1, MSMO1, ENOPH1, ACOD1, NTHL1, NSMCE4A, SLC29A2, GALE, HEATR1, LDHD, COA4, ELAC2, WDR12, NFKBIA, MAPKAPK3,
TRIP13, PFAS, TRMT61B, EBNA1BP2, SDHB, CDC45, PCCB, PAXIP1, SKIC2, DPH2, KAT2A, DNAJA3, CDC20, ADSL, ALS2CL, MTHFD1, CCDC86, DYNC2I1, POLR2I, CLNS1A, SLC25A4, NIPSNAP1, NUP85, IMPDH2, TTC27,
PLSCR1, MRPL3, S100A8, PRKDC, MRPL16, STK25, RIOX2, INSIG1, MRPS27, GLOD4, PPA1, SLC2A6, COA3, TFB1M, TRAPPC12, GCSH, RPP40, UBA7, BCS1L, NAA10, NOP16, MRPS2, EEF1E1, ANXA7, SIGMAR1,
CFAP298, COQ9, HDHD5, STOML2, B4GAT1, SRMS, PPA2, IPO4, FASTKD3, ABCE1, MPST, ATP5F1D, COASY, TMEM231, MECR, EIPR1, THAP4, MCM3, SUCLG2, NME1, GOT2, MAK16, PAFAH1B3, RRS1, WDR18,
TAFAZZIN, AARSD1, PUM3, DNAAF5, PDSS1, EIF2B3, APEH, PDHB, DERA, FAM216A, PSMB8, NMI, GPD1L, DCTPP1, SLC25A12, APPL1, KLHDC2, PRMT3, LAMA2, DMAC2L, NUP93, ZNF692, MRTO4, PFKM, NAE1,
DNAJC15, SLC25A13, OAT, EPN2, RHOT1, ZFAND1, LYPLA1, NDUFAF4, RLIG1, HAUS7, TAC4, TSC22D3, UCKL1, DENND10, RCL1, HMGCR, MNAT1, DUS1L, CRYZ, NPM3, ATIC, MAP3K5, NOC3L, LSM6, NHP2,
PON2, UCHL5, GTPBP6, MYBBP1A, APOO, DES, TUBG1, MAP3K6, CSTPP1, QTRT1, FTSJ1, CPNE3, EXOSC5, GSTK1, SYPL1, PWP2, TIMM23, INPP5E, UBAC1, NSUN5, HADH, SNUPN, NARS2, AKR7A2, NAT10,
RGS2, WDR74, HDAC4, TMEM168, CDK7, ISOC2, MFF, PLS1, PCYT2, WDR77, MRPL4, MSN, ENTR1, SPAG7, PPP1R14B, BOP1, COQ3, WDR43, WDR3, CUTC, NDUFA10, IFT81, TMEM50A, SMPD2, ANAPC1,
LGALS3BP, PACSIN3, RSU1, KYAT1, GEMIN4, COQ4, MMS19, LAD1, FAM3C, SRI, TLCD3A, AGPAT5, COMMD8, SLC35A1, NME4, MTG1, TOMM40, FKBP3, ASCC3, BLMH, SKIC8, HMGN4, ACY1, TELO2, GALT,
CAND2, LSM7, MCAT, NUP205, RAPGEFL1, URB2, FDFT1, TCAP, PALB2, LAMTOR2, POLR3K, STN1, ITGB3BP, EEF2KMT, CUEDC2, CD302, WASF3, EIF3E, CERS1, PUF60, PDCD5, RSAD1, HDAC2, SESN1, TTLL12,
UBE3C, HEATR3, FJX1, RUVBL2, MACROD1, ARL6IP4, POLD2, UNG, SMARCD3, FERMT1, FKBP5, ACP6, ABLIM1, TSR3, AIMP2, SUCLA2, TMEM243, PPP2R3C, AHCY, FBL, ESRRA, DDX50, TFB2M, CETN3, SLC27A5,
RHBDF2, CBY1, SNRPA, IFRD2, CNDP2, DFFB, METTL1, LSM2, RBFA, SOAT2, TMEM43, GALNT15, IARS1, PCNP, LAMA5, ITGB1BP1, BID, MYCBP2, PA2G4, PRMT5, NDUFB8, ERLIN1, SCRIB, SLK, TNNI2,
SSH3, GSTM5, TP53, NOP14, PCBP4, ZBTB16, ECI1, BHLHE40, PHKB, MAT2A, THYN1, DPY19L4, ATP5PO, CABIN1, PRMT1, GART, VARS1, COX6A2, SPPL2A, GMPPB, UTP18, TBL3, SSBP1, CHEK2, TNS2,
MAD2L1, PCBD1, RANGRF, PLCB3, TPM3, FLOT2, QARS1, ASL, PARP1, TRMT11, SPAG16, PLEKHJ1, RFX5, MRPS35, CARM1, GTF3A, DDX1, DEXI, MVP, DNPH1, FARSA, PRPF8, LRIG3, PCNA, TRIM22,
KATNBL1, RABEPK, MRPL39, GNL3, PPRC1, MST1R, TCFL5, TXNRD3, GSTP1, MPC1, FAT2, CEP83, LDB3, ENDOG, CCT7, CETN2, PRR15L, SMYD5, NUP133, PYGL, MYL6B, HOXA5, ZSCAN18, CDK6, TUBGCP4,
MLST8, GYG1, RRP1B, HSD17B8, MCM6, GFUS, U2SURP, RHOT2, GAR1, PIBF1, ZNF22, PHF11, TIMCC, LAGE3, PUDP, NDUFS7, AP3M2, IMPDH1, ADI1, NT5DC2, EIF4EBP1, PYCR1, FPGS, MRPS16, MYH6,
HAUS4, FAH, GNPAT, PLGRKT, LRPPRC, DNAAF2, B9D1, SEC23A, GPHN, IDE, TIMM13, NOC2L, TUBB6, DTX2, TSKU, TBC1D9B, MAPK9, HACL2, CCT5, PAK1IP1, VDAC3, URB1, PEX11B, APEX1, OGN,
SPIN2B, HSPB1, MUC16, CCDC51, FBXL2, CKMT1A, FXYD5, BLVRA, PDCD6, FOXJ1, CARS2, CHMP4B, MRPL48, SKIC3, TCTN3, PNO1, ATP5MC1, PSME2, PSIP1, NDUFV1, SH3TC1, ZDHHC11B, NDUFS8, MRPS17, IFT52,
PEX7, MTCH2, CAV2, PSME1, MCM7, SLC39A4, DKC1, PTPN13, ESD, UCK2, HNRNPF, EFEMP1, RRP9, CSE1L, ESRP1, PDHA1, TACC2, CLUH, CD47, CD53, SYNE2, PTDSS2, VPS51, IGFBP6, LBHD1,
EXOSC8, GRHPR, DAZAP1, ACSL3, VWA8, FABP5, DZIP1, EGFR, CYP51A1, MX2, DIMT1, RFC3, COG2, SLIRP, DLAT, TUBG2, PRKX, HMGCS1, ETS2, MYO18A, INTS11, FGFBP1, DNAH7, MOXD1, PGAM4,
LPGAT1, MRPL42, GTF2H4, SOX15, PRPS2, NUP37, ACTR1B, DPH5, DTYMK, DHRS11, SREBF2, MPZL1, OSGEPL1, CCT6A, TFDP1, GTPBP3, APRT, AK2, MTRR, IFIT5, RAC2, TARBP1, IFI35, VIM, POGLUT1,
TAF9, SEH1L, MRS2, NDUFS6, GGT5, SLC25A11, EPHB2, GRIA2, NME5, PDCD11, IFT57, CLPP, NUDT15, MRPL46, MEMO1, LOC128966570, IMP4, NDUFB2, ACLY, LBR, NDN, SREBF1, TMEM126B, WASHC4, XK,
CPOX, ST6GALNAC2, EIF3K, CYCS, PIK3R1, SLC9B2, UROS, EML2, CEBPD, LRRC17, MRPS18B, MDH2, UFSP2, PLA2G12A, ACAA1, EVL, MCRS1, MRPS7, PLSCR4, HMG20B, IFITM1, P2RX5, AHNAK2, MRPL9, POLR2F,
POLD1, DUSP28, RBM28, ZNF83, GYS1, MFAP4, ATXN10, MAPK13, LRIG1, DNAJC5, PCOLCE, ANXA4, LOXL1, EFR3A, UBA5, CREG1, SLC16A5, MRPL17, ZNF33B, SDR39U1, LOC124905557, IFITM2, MDN1, NME3, LUC7L2,
PNPO, COMMD10, KLK8, SNX7, NIT2, PRPF19, HSDL2, PAICS, DNMT1, AGK, TLE5, ELP4, PRELID3B, SETMAR, NDRG3, PKP3, RMDN1, NSDHL, MUS81, ARL2, SEPTIN8, AUH, ACSF2, FHL5, BATF3,
ARHGAP22, PTCD3, HYAL2, RBMS3, GADD45GIP1, PSMB9, MYL1, PGAM2, HMOX2, S100A14, CASP6, RALGDS, IGF2BP2, GCN1, ACO1, DDX56, ACBD4, PLN, TDP1, KLHL41, MEIS1, ACADM, PDF, CYREN, IDH3G,
TM7SF3, SSRP1, RWDD2B, SDHAF3, B4GALT6, UTP6, TRAF5, TMEM50B, LAPTM4B, SMYD2, DEPTOR, XPO1, ALDH7A1, PRKAR1B, CDK18, RYR1, SERBP1, UQCRC1, DVL1, TXNDC9, TCTN2, ASB9, RMI1, FKTN, AKAP12,
F7, FBN1, GTPBP8, MMACHC, ARHGAP4, PFKP, ALDOC, IFIT1, SLC25A28, SPTSSA, NIF3L1, CS, HSD17B10, ABCF2, PSD3, DHODH, HEMK2, NEIL1, HERC6, CAMKK2, POLA2, RYK, KIAA0586, PLAC8, BDH1,
MYL2, IL33, EMC2, IPO5, ZFYVE21, MYOT, LTBP4, GPS1, PEX3, EVPL, PM20D1, EPS8L2, SORBS3, ITGAE, PEBP1, VBP1, DECR2, CAAP1, SORD, CTPS1, TCF12, CIAO2B, ZMIZ1, SNX17, NUP88,
TMEM267, SAMM50, MRPL34, COX11, FXYD1, MYL3, SLC35A3, MYH7, INTS9, TAF15, GEMIN6, CRYBG1, GNB5, TEDC2, TNFRSF14, GSTT2B, PTGER2, SCAP, RPE, MYBL2, LRFN4, MYH2, SNRNP25, SFRP1, HNRNPDL,
DCPS, METTL3, NUDC, DLK1, GEMIN2, RIDA, SLC25A2, EIF3B, UBA3, FOCAD, ZNF587, TRIM9, RWDD1, ACTA1, MTR, BZW2, FAAP100, MCM4, MRPS15, DUOX1, GINS1, TUBGCP5, F3, SLC17A6, WDR73,
CAPN3, ATP5F1C, TLE1, ACADVL, TPPP3, DAG1, SULT2B1, UXT, CLASP2, MRPS33, PWP1, KBTBD11, PDCD2, BSPRY, SCML2, DENR, IMPA2, FARS2, DDTL, GTF2IRD1, ZNF783, PHB1, EXOC2, RRP15, FUS,
COL16A1, SNRPD2, DPYD, CENPX, DBNDD2, PAM16, SCD5, PADI1, CRTAP, MYH11, SLC25A32, ABCA3, MYO5C, VPS28, CAMK2G, TNNT2, ICAM3, ECHDC1, SLC37A1, KRT20, NFIL3, NCKIPSD, TWF2, RITA1, SPA17,
ZNF248, TIRAP, RAD50, PHKA1, DHX30, ATRAID, AVEN, HNRNPA3, SLC35F2, ERAP2, NDUFAF3, HMGB3, GINS2, NLE1, WDR46, NOL7, CKMT2, TNNC2, ARHGDIB, STAU2, FAM20B, PHOSPHO2-KLHL23, NR2F2, TRAPPC13, BRIX1,
TMBIM4, SLC27A6, TPCN1, ENTPD6, SNRPE, TARBP2, MRPS34, PSME3, MRPS30, CIB1, OSBPL3, PSAT1, RBMS1, NUBPL, ECH1, PPARG, MCMBP, MTMR11, DNAJC11, BCKDK, MIIP, GIN1, LHPP, TUFM, TRMT2A,
KDM1A, HMGA2, YARS1, TUBGCP2, TNNT1, SLC38A10, FSTL3, IL13RA2, UXS1, ACOT9, ANK2, RNF170, SLC25A10, SULT4A1, JAG2, KCNH2, APOBEC1, E2F5, GATD3, PLAGL1, TRIM6-TRIM34, P2RY2, IDH3A, EPS8L1, PES1,
PXMP4, AKR1B1, POLR3E, NEFL, PMM2, TMEM51, PLP1, NEMF, SCARB1, SNAP91, HLF, SDHA, MLXIPL, NUFIP1, HEMK1, NOL8, SYBU, ITPA, ALG5, CD320, PTX3, SRP9, DCK, RPRD1A, COG5,
AP1B1, PPP3CB, PCYOX1L, GET1, FHIP2B, FTO, MSH2, TMEM14A, ANXA3, PEX10, PAIP1, MVD, GTF2H5, PNN, CXCL10, INTS3, LCMT2, SERPINB6, NSMAF, PRDX4, UMPS, ANKZF1, NCAPD3, TPM1, THOC7,
PGAP2, CD1C, MSH5, BST2, MEFV, CCNB1IP1, IMMT, TRIM44, TRIM32, SELENOW, BCR, SH3GLB2, SIGIRR, MSTO1, POP5, TYRP1, LMNB1, BUB1B-PAK6, RNPEP, RANBP1, MYLK3, PRSS21, TTC19, KRT81, PDGFRA
